# RSC1A1

Organism: Homo sapiens
Source: CM4AI KOLF21J CRISPRi Gene Perturbation Atlas, Harmonizome

Up-regulated genes (227):
ABCG5, ABRACL, ADAMTSL5, ADGRG1, ADTRP, ANTXR2, APOB, APOBEC1, APOF, APOL6, ARHGEF40, ARID5A, ARMCX5-GPRASP2, ARPP21, ASXL2, B4GALNT3, BBS5, BCCIP, BRDT, BTNL8, C10orf90, C2CD4A, CAPN13, CATSPERZ, CCDC102B,
CCDC87, CCDC9B, CCL25, CCL5, CCNA1, CCNB2, CCND1, CD80, CDKN1B, CELF6, CER1, CES4A, CFAP119, CHRFAM7A, CLCNKA, CLEC2A, CLEC7A, COX8C, CPB1, CPXM2, CRHBP, CST11, DDTL, DENND3, DEPDC5,
DGAT2L6, DRC7, DUSP10, DYNC2LI1, DYNLRB2, DYNLT5, EBLN1, EFCAB9, ELAVL4, EPX, ERN2, ETV4, FABP12, FAM3B, FBXL8, FBXO38, FGF20, FOLR1, FRMD7, FZD1, GALNT15, GAMT, GJA3, GLYAT, GMCL2,
GNA15, GNAT2, GNRHR, GPR20, GPR50, GPR62, GPR75, GPRASP1, GRAP2, GREM2, H1-6, H4C15, HIGD1B, HMX3, HOPX, HRH4, HSPA6, HTR3E, IL1R1, INSL6, INSYN1, KANSL3, KCNS2, KIF27, KISS1,
KLRF1, KLRF2, KRTAP13-4, LBHD1, LBP, LINC02798, LRRK2, LST1, LTB4R2, LY6G6D, LY6H, MAEL, MAGEB17, MAML2, MBOAT4, MEIOSIN, MFHAS1, MICB, MPV17L, MSX2, MUC5B, MYEOV, MYMK, MYT1L, N4BP3,
NDUFA3, NDUFV2, NPIPA9, NRP1, ODAPH, OLIG2, OPTC, OR10AG1, OR1C1, OR51F1, OR51I2, ORM2, P2RY13, PARD6B, PCDH8, PCDHA3, PCDHA8, PCDHGB2, PDC, PDCD1, PDCD2L, PDK4, PEAK1, PLEKHB1, PODNL1,
POLE2, PON3, POTED, POTEJ, PPP4R3B, PRDM12, PRG2, PRKAG1, PRR18, PRSS54, PSMD13, PTGDR, PTGER4, PTGFR, PTPRH, RFFL, RLN3, RTN4RL1, S100G, SAA1, SAA4, SCGB3A1, SCN2B, SERPINB7, SFRP5,
SHISA3, SHISAL2A, SIX6, SLA, SLC30A6, SLC47A2, SLC9A2, SLC9C2, SMAP1, SMCO3, SMIM12, SMIM36, SNX20, SPACA9, SPACDR, SPDYE6, SPEF1, SPINK13, SQOR, STAP1, SYNE3, TBC1D26, TBC1D3L, TBX3, TDRD10,
TESK1, TEX101, TEX19, TGM6, TLR8, TLX2, TMEM121B, TMEM151A, TMEM179, TNFRSF6B, TPPP2, TRIM75, TRPM8, TSSK4, TTC36, UCP3, UGT1A8, UGT2A1, VSX2, WDR64, WFDC9, WNT8A, ZNF541, ZNF556, ZNF575,
ZNF683, ZNF728
